Running Cerebrovascular Young Midlife GSE132930 1
Mus musculus, Enrichr library RNAseq Automatic GEO Signatures Mouse

Study: GSE132930
Set type: genes differentially expressed between conditions of a GEO RNA-seq study

Up-regulated or higher (250):
Abhd17c, Abi1, Adamts9, Ak5, Arhgap12, Arhgap39, Arhgef26, Arhgef28, Arhgef6, Arpc5, B4galt4, Bcl11b, Bhlhe22, Ca12, Cabp7, Cachd1, Hpca, Cacna1h, Cacnb2, Cacng8, Camk2b, Camkv, Capn3, Ccdc71l, Ccnjl,
Cd38, Cdc42se2, Cdhr1, Chd3, Chrna7, Chst11, Cntnap5c, Cpne4, Cpne6, Cpne7, Cracdl, Crim1, Crlf1, Crls1, Ctbp2, Cttn, Ctxnd1, Cyfip1, Cyp7b1, D430019H16Rik, Dclk2, Ddn, Dennd2a, Dennd2b, Dgkg,
Dhx33, Dhx40, Dnah9, Doc2b, Dock11, Dock4, Dock9, Dpf3, Dpp6, Dpyd, Drd5, Ehd1, Enox2, Epha3, Epha6, Epha7, Exoc6, Eya1, Fam13c, Fbn2, Fgf11, Fgf13, Fgfr1, Fibcd1, Fkbp14,
Fkbp5, Gabra5, Galnt17, Galnt3, Garem1, Gdf10, Gfap, Gfra1, Ghsr, Gja3, Golm1, Gpc4, Gpr161, Gpr22, Grhl1, Gria1, Grik4, Gstm6, Hdac1, Homer3, Htr1a, Htr4, Hycc1, Icosl, Igsf1,
Il16, Iqgap2, Itga8, Itpkb, Ivd, Jph1, Kbtbd11, Kcng2, Kctd12, Kctd4, Kctd6, Klf3, Klhl2, Klhl5, Krt5, Ksr1, Lamb1, Lats2, Lct, Lhfpl1, Lhfpl2, Lhx9, Lman2l, Lmo3, Lmo7,
Lrrc10b, Lrrn1, Mas1, Matn2, Mdga1, Mims2, Mindy3, Mink1, Mmd, Mycl, Myo5b, Nckap1, Ndst4, Necab2, Nell2, Nhsl1, Nnat, Nos1, Npy2r, Nr3c2, Nrp1, Nsun7, Nt5dc3, Ntf3, Olfml2b,
Orai2, Parp1, Parp8, Parvg, Pcdh19, Pcdh20, Pip5k1b, Pkp2, Plppr4, Pls3, Popdc1, Popdc3, Ppm1e, Ppp4r4, Prdm8, Prkag2, Prkce, Ptk2b, Ptpra, Ptpre, Ptpro, Rab27a, Rasd1, Raver2, Rcbtb2,
Rem2, Rerg, Ripor2, Rnf182, Ror1, Rph3al, Rtl3, Rwdd3, Ryr3, Scn3b, Sdcbp, Sec14l2, Sec24d, Sema3e, Sertm1, Sez6l, Sh3bp5, Sh3rf1, Shisa6, Sipa1l3, Siral2, Slc14a1, Slc1a1, Slc24a3, Slc26a4,
Slc29a4, Slc2a9, Slc41a1, Slc44a5, Slc5a1, Slc9a2, Slc9a4, Slit1, Slit3, Slitrk3, Smoc1, Sowaha, Spink8, St6galnac5, Stim2, Stk26, Stk32b, Stpg1, Stum, Supt6, Susd6, Tanc1, Tbata, Tbc1d16, Tbc1d8b,
Tgfb2, Thbs3, Thsd4, Thsd7b, Tmem150c, TMEM28, Tnfaip8l3, Traip, Trpc4, Tspan18, Ttc39c, Tunar, Ust, Vit, Vwa3b, Wasf1, Wipf3, Wscd2, Zap70, Zbtb20, Zeb2, Zfp189, Zfp608, Zfp804a, Zswim5

Down-regulated or lower (250):
1110032F04Rik, Adcyap1, Adgrd1, Adgrg6, Adra1b, Adrb1, Afap1l1, Ankrd34c, Arhgap10, Arhgap25, Arhgef10l, Arhgef15, Arpp19, Arpp21, Asap1, Asb13, Asic1, Atp6ap1l, Bend6, Bmp3, Btbd10, C130074G19Rik, Cabyr, Cacng2, Camk1,
Camk2g, Cbln2, Ccdc22, Ccdc27, Ccdc80, Cckbr, Ccl21d, Ccl27a, Ccl27al, Cd34, Cd6, Cdc42ep3, Cdh18, Cdh22, Cdk2ap1, Cds1, Chn2, Chsy3, Clstn1, Cntn4, Cntn6, Cobl, Coro2a, Coro6, Cpne5,
Crh, Crhr1, Csnk1e, Deptor, Cit, Dkkl1, Dlg1, Dlk2, Doc2a, Dpp4, Dpy19l1, Dtl, Dusp14, Dusp3, E2f1, Efhd2, Egr1, Elmo1, Ephb6, Etl4, Etv6, Fam149a, Fam43a, Fam81a, Fbh1,
Fhod3, Flrt1, Frmd5, Garnl3, Gcnt4, Gfra2, Gls2, Gm20878, Gm3883, Gpr153, Gramd2a, Grm8, Gucy2g, H2-M6-ps, H2-T23, Hip1r, Hivep1, Hr, Hrh1, Hs3st2, Hs3st5, Igfbp6, Il17ra, Incenp, Ipcef1,
Kazald1, Kazn, Kcnab3, Kcnj12, Kcnj9, Kcnk3, Kcns1, Kcnt1, Kif5a, Klf6, Krt80, Lamc2, Lamp5, Lasp1, Lemd1, Limk1, Lmna, Lrrc75a, Lrrtm3, Lurap1, Macir, Mapk11, Mapk6, Mark1, Mb21d2,
Lpcat4, Medag, Mef2c, Mei1, Mlip, Mtcl1, Mybpc1, Myh1, Myl4, Mypn, Necab3, Neu2, Ngef, Nlk, Nrsn1, Ntm, Nudt4, Numb, Nxf7, Olfm2, Opn3, Osbpl10, Osbpl1a, Osbpl3, Osbpl5,
Ovol2, Pacsin3, Pamr1, Pdzd7, Pdzrn3, Pfkp, Phf24, Pip5kl1, Pitpnm3, Pak1, Pknox2, Plaat1, Plcb4, Plcd3, Plcxd1, Plk3, Plxdc1, Pmepa1, Pnpla1, Pparg, Ppme1, Ppp4r1, Prss3l, Ptgfrn, Ptgis,
R3hdm2, Racgap1, Ramp3, Rasgef1b, Rasgef1c, Rassf3, Rcan2, Rgs4, Rgs6, Rims3, Rims4, Rnasel, Rnd1, Rnf144b, Rnf39, Rspo1, Rtl5, Cabp1, Satb1, Satb2, Scrn1, Sema3a, Sema4a, Septin8, Sgcz,
Sgpp2, Sgtb, Slc13a5, Slc20a1, Slc22a23, Slco4a1, Sorcs1, Sowahb, Spata31f1b, Spata31f1d, Stac2, Stard10, Stat4, Stat5b, Stmn1, Stx1a, Stx1b, Stxbp1, Susd2, Syt2, Sytl2, Tbc1d30, Tbr1, Tcf19, Tle6,
Tm6sf1, Tmem132d, Tmem196, Tmem240, Tmem44, Tmprss7, Tnnt2, Tox, Tpd52, Trabd2b, Trbc2, Trhr2, Trim66, Trpc3, Trpv6, Tshz3, Ttl, Tyro3, Vip, Vopp1, Vsnl1, Vwa5b2, Xirp2, Zdhhc22, Zfp703
